Organism: Rattus norvegicus
Source: Enrichr library TG GATES 2020
Set type: genes differentially expressed in rat or human cells and tissues after a compound
Resource: https://toxico.nibiohn.go.jp/english/

Genes (208):
Bmf Pcsk9 Csad Ect2 Stat3 Dennd2a Zfp354a Pklr Alox15 Fasn Aurkc Dll1 Fam120c Sdf2l1 Bckdha Cmss1 Ptgr1 Nr1d1 Efna1 Sik3 Acat2 Slc4a4 Irf2bp2 Ppat Thrsp
Ttk Dusp1 Hsd3b7 Arrdc3 Tat CRXOS Spc24 Abcb1a Pcca Slc22a5 Rasgef1b Cdc42ep4 Paip1 Pttg1 Slc13a3 Ifnar2 Bhlhe40 Mt2 Arhgef26 Msmo1 Slc13a2 Ypel2 Meox2 Aspm Slc1a3
C2h4orf46 Mvd Dio1 Tm7sf2 Cpb1 Abcc8 Ccl5 Alkbh1 Nfe2 Cdc20 Dmtn Slc25a25 Gna14 Mmd2 Mafb Dusp6 Ces1d Cyp1a2 Lpin1 Macrod1 Racgap1 Creld2 Cyp1a1 Dnajc12 Gfm1
Cspg4 Acmsd Ccnb2 Spdl1 Cyp4a1 Enpp5 Iqgap3 Mocos Atp11c Cdkn3 Tkt Fads2 Mapre2 Cdk2ap2 Ebna1bp2 Pde4b Kif22 Clec4a2 Ccnb1 Hsd11b2 Afg1l Txnrd2 Adss1 Gucy1b2 Prss36
Atg10 Sqle Bkgd Cry1 Pkdcc Osbpl3 Tom1l2 Nedd9 Gstt1 Lpar6 Fabp7 Cyp51 Cd300c2 Adh1c Scd Ggt5 Pdcl3 Hsd17b7 Hmgcr Pla2g12a LOC100912602 Trappc2 Nhsl2 Ca3 Map7d1
Chek1 Me1 Cdca3 Sgk1 Nqo1 Fdft1 Klf2 Trim24 Jade1 Gldc Urad Pdhb Plpp2 Jun Mif Klhl42 Gpm6a Fabp5 Fmo5 Hmgcs1 Top2a Tkfc Axin2 Pard3 Klhl23
Comp Neurog1 Vgll4 Nfe2l2 Lysmd4 Ldhd Cdkn2c Slco1b2 Irf1 S100a9 Il1r1 Il6r Nrep Hyls1 Casp4 Sds Acss2 Ugt2b34 Pfkp Nr1d2 Spring1 Dsc2 Idi1 Sdsl Tsc22d3
Slc2a5 Cdc50b Kif20a NAT8F6 Ppp1r10 Knstrn Aurka Pspc1 Ip6k2 Erg28 Mvk Skil Cyp4a3 B4galnt1 Isyna1 Metap1d Slc16a10 Rtn4rl1 Cdkn1a Mecr Crem Ube2c Cchcr1 Rprm Cyp3a9
Nr3c1 Gbgt1 Tnfsf13 Nusap1 Omd Nrip1 Retreg1 Coq10b

Gene list: 24hr theophylline
